Organism: Homo sapiens
Source: Harmonizome dataset Tahoe Therapeutics Tahoe 100M Perturbation Atlas
Set type: drug perturbation
Association: gene-drug perturbation associations by differential expression of gene following drug perturbation
Measurement: gene expression by RNA-seq

Increased expression (100):
- SLTM (SAFB like transcription modulator)
- EGFR (epidermal growth factor receptor)
- MMAB (metabolism of cobalamin associated B)
- SGIP1 (SH3GL interacting endocytic adaptor 1)
- ADAMTS12 (ADAM metallopeptidase with thrombospondin type 1 motif 12)
- COL6A3 (collagen type VI alpha 3 chain)
- SAMD4A (sterile alpha motif domain containing 4A)
- LIMCH1 (LIM and calponin homology domains 1)
- RYBP (RING1 and YY1 binding protein)
- BACE2 (beta-secretase 2)
- RUNX1 (RUNX family transcription factor 1)
- GLS2 (glutaminase 2)
- MTUS1 (microtubule associated scaffold protein 1)
- TXNRD1 (thioredoxin reductase 1)
- ARRDC3 (arrestin domain containing 3)
- TMEM165 (transmembrane protein 165)
- NALF1 (NALCN channel auxiliary factor 1)
- HDLBP (high density lipoprotein binding protein)
- MAP3K5 (mitogen-activated protein kinase kinase kinase 5)
- SPNS2 (SPNS lysolipid transporter 2, sphingosine-1-phosphate)
- TAF1 (TATA-box binding protein associated factor 1)
- FN1 (fibronectin 1)
- SEC24A (SEC24 homolog A, COPII component)
- PRKG1 (protein kinase cGMP-dependent 1)
- EGLN3 (egl-9 family hypoxia inducible factor 3)
- CTNNA1 (catenin alpha 1)
- MED13 (mediator complex subunit 13)
- COL6A2 (collagen type VI alpha 2 chain)
- ARHGAP5 (Rho GTPase activating protein 5)
- DPYD (dihydropyrimidine dehydrogenase)
- MYO1B (myosin IB)
- DIP2C (DIP2 acetate--CoA ligase C (putative))
- TRA2A (transformer 2 alpha homolog)
- BRWD3 (bromodomain and WD repeat domain containing 3)
- GPHN (gephyrin)
- VEGFA (vascular endothelial growth factor A)
- EWSR1 (EWS RNA binding protein 1)
- GCLC (glutamate-cysteine ligase catalytic subunit)
- TRPM7 (transient receptor potential cation channel subfamily M member 7)
- ANXA1 (annexin A1)
- YWHAZ (tyrosine 3-monooxygenase/tryptophan 5-monooxygenase activation protein zeta)
- ARHGEF2 (Rho/Rac guanine nucleotide exchange factor 2)
- LRCH3 (leucine rich repeats and calponin homology domain containing 3)
- MGAT5 (alpha-1,6-mannosylglycoprotein 6-beta-N-acetylglucosaminyltransferase)
- SPAG9 (sperm associated antigen 9)
- PDE8A (phosphodiesterase 8A)
- AGO3 (argonaute RISC catalytic component 3)
- ATP11A (ATPase phospholipid transporting 11A)
- ERRFI1 (ERBB receptor feedback inhibitor 1)
- SYNCRIP (synaptotagmin binding cytoplasmic RNA interacting protein)
- EIF2S3 (eukaryotic translation initiation factor 2 subunit gamma)
- ZNF292 (zinc finger protein 292)
- LAMB3 (laminin subunit beta 3)
- HELZ (helicase with zinc finger)
- GALNT2 (polypeptide N-acetylgalactosaminyltransferase 2)
- SKIC3 (SKI3 subunit of superkiller complex)
- FNDC3A (fibronectin type III domain containing 3A)
- RANBP2 (RAN binding protein 2)
- LRPPRC (leucine rich pentatricopeptide repeat containing)
- SUPT5H (SPT5 homolog, DSIF elongation factor subunit)
- CDS2 (CDP-diacylglycerol synthase 2)
- CREB5 (cAMP responsive element binding protein 5)
- TTC3 (tetratricopeptide repeat domain 3)
- CLTC (clathrin heavy chain)
- ETS1 (ETS proto-oncogene 1, transcription factor)
- INTS6 (integrator complex subunit 6)
- CD44 (CD44 molecule (IN blood group))
- EPN2 (epsin 2)
- HMGA2 (high mobility group AT-hook 2)
- EIF5B (eukaryotic translation initiation factor 5B)
- USP53 (ubiquitin specific peptidase 53)
- MAP4K3 (mitogen-activated protein kinase kinase kinase kinase 3)
- ACSL3 (acyl-CoA synthetase long chain family member 3)
- LIMS1 (LIM zinc finger domain containing 1)
- GSK3B (glycogen synthase kinase 3 beta)
- RBPJ (recombination signal binding protein for immunoglobulin kappa J region)
- PDLIM5 (PDZ and LIM domain 5)
- MBNL2 (muscleblind like splicing regulator 2)
- HIVEP3 (HIVEP zinc finger 3)
- TPD52 (tumor protein D52)
- HNRNPDL (heterogeneous nuclear ribonucleoprotein D like)
- TPM3 (tropomyosin 3)
- RAB3GAP1 (RAB3 GTPase activating protein catalytic subunit 1)
- ANKRD17 (ankyrin repeat domain 17)
- ERN1 (endoplasmic reticulum to nucleus signaling 1)
- COPA (coat protein complex I subunit alpha)
- FZR1 (fizzy and cell division cycle 20 related 1)
- SMURF2 (SMAD specific E3 ubiquitin protein ligase 2)
- ADAM10 (ADAM metallopeptidase domain 10)
- PTPRN2 (protein tyrosine phosphatase receptor type N2)
- KANSL1 (KAT8 regulatory NSL complex subunit 1)
- PIAS1 (protein inhibitor of activated STAT 1)
- UBL3 (ubiquitin like 3)
- FBXO11 (F-box protein 11)
- WASF2 (WASP family member 2)
- KIF5B (kinesin family member 5B)
- LUC7L3 (LUC7 like 3 pre-mRNA splicing factor)
- PCCA (propionyl-CoA carboxylase subunit alpha)
- TANC2 (tetratricopeptide repeat, ankyrin repeat and coiled-coil containing 2)
- CMIP (c-Maf inducing protein)

Decreased expression (100):
GAPDH CD55 TMSB10 HSP90B1 AKAP12 EFNA5 ITGA2 PTMA ZMYND8 NKD1 TPT1 SEC31A KYNU JMJD1C PARD3 FNDC3B RABGEF1 ANKRD11 SIPA1L1 ERC2 FLNB CEACAM5 EZR IGFBP3 DLG1
PABPC1 RPL35A FTL HSP90AA1 RPS19 NT5C2 SMURF1 S100A6 SERPINE1 WSB1 KMT2C TPM4 RPL26 MBD5 ZNF638 PITPNC1 PRKCSH RICTOR GRB10 ZEB1 VIM RAB10 SLC38A1 USP34 KATNBL1
NEK7 AKAP9 KDM6A RPS6 RPLP1 CLIP1 PTPN12 SQSTM1 DDX5 RPL37A EXT1 S100A9 ZBTB20 CAPN2 TSHZ2 MAML3 RAB7A VPS13C RPS12 HSPA5 SIK3 ASPH MYOF RBM39 RPS8
ENO1 THBS1 CDH13 S100A10 RPL37 NEDD4L RBM47 ZCCHC7 UGCG RPS14 RPL12 RPS25 KCNK1 DOCK4 KRT17 STAT6 EGR1 RIGI PGK1 FTH1 KDM1A ANTXR2 EXOC4 RPLP0 DIDO1

Gene list: Abemaciclib_NCI-H2122
Abemaciclib perturbation in NCI-H2122 cell line (Tahoe Therapeutics)
